AC017048.3-ASO_G0163364_06-DEGs
Homo sapiens, Enrichr library FANTOM6 lncRNA KD DEGs

Set type: genes differentially expressed after knockdown, knockout, mutation or overexpression of the named gene
Resource: https://fantom.gsc.riken.jp/6/

Down-regulated or lower (15):
- ADGRA3 (adhesion G protein-coupled receptor A3)
- FLNA (filamin A)
- FXR2 (FMR1 autosomal homolog 2)
- HERC2 (HECT and RLD domain containing E3 ubiquitin protein ligase 2)
- NHSL1 (NHS like 1)
- RABL6 (RAB, member RAS oncogene family like 6)
- RMRP (RNA component of mitochondrial RNA processing endoribonuclease)
- RN7SK (RNA component of 7SK nuclear ribonucleoprotein)
- RN7SKP9 (RN7SK pseudogene 9)
- SPAG9 (sperm associated antigen 9)
- TOMM40 (translocase of outer mitochondrial membrane 40)
- TUG1 (taurine up-regulated 1)
- USP31 (ubiquitin specific peptidase 31)
- WWC2 (WW and C2 domain containing 2)
- ZNF598 (zinc finger protein 598, E3 ubiquitin ligase)
